Organism: Homo sapiens
Source: Harmonizome dataset LINCS L1000 CMAP CRISPR Knockout Consensus Signatures
Set type: gene perturbation
Association: gene-gene associations by differential expression of gene A following perturbation of gene B
Measurement: gene expression by L1000 assay

Increased expression (249):
TM4SF1, CFB, PPP1R3C, SRC, TNFAIP3, ADAMTS1, MGP, SCRG1, DIPK1A, PSCA, PEG3, LGR5, TSPYL5, MNAT1, DHRS7, CDKN1B, PIR, BHLHE41, MS4A4A, SPARCL1, UPK1B, ARHGEF3, MMP10, ASAP2, RARRES1,
DRC9, CRY1, NR1D2, TSPAN8, ADD3, TGFBR3, UAP1, TXNDC9, SELE, ACTA2, ALDH1A3, SORBS1, SLC12A7, CLGN, S100A8, VSIG4, C1QB, SLC38A6, PROM1, BMI1, FXYD3, OAS1, KAZN, FAM107A, MS4A6A,
PLAT, TPM2, KRT14, SYNM, G3BP1, KLK6, LAMC2, SLC1A1, APOL1, KLC1, RGS5, MBNL2, TJP2, CDKN1A, S100A7, MFAP5, CD163, FYN, RGL1, IFIH1, QKI, GRK5, ENC1, CYP1B1, DKK1,
CTSZ, AKAP12, CXCL1, INSIG2, FBLN5, NT5E, MGAT4A, HSD17B12, MYO6, ISG20, KRT7, GATA6, OPTN, SPRY1, ZSCAN18, HERC5, FOXD1, CALCOCO2, MERTK, S100A9, KRT6A, TNS1, RAMP1, GCH1, FBLN1,
PLCB1, TMEM100, CDK17, COMP, SYNE3, GPX2, PLA2G2A, TMOD1, LGALS13, NAT1, FAM30A, DAPK1, IFIT1, TMEM47, TNFAIP2, DCN, BMP6, EHF, SRPX, H2BC5, ACSL3, BTG2, EMP1, CFH, KRAS,
BST2, CXCL11, CD59, F13A1, ACAA1, MAN1A1, CETN2, WWTR1, MLF1, ELL2, CSRP3, ICAM2, TGM2, IL6ST, CSGALNACT1, IL1RN, CCR1, OAS2, KRT19, KRT13, CXCL6, KLF5, PMAIP1, IFIT5, MMP7,
VWF, GPX3, AHR, MAPK6, INPP1, IFI44L, RBKS, MCTP1, MEOX1, PCOLCE2, NSDHL, HIPK3, RRAGD, NEK4, ATP2B1, SLC2A10, COL1A1, ISCU, STK38L, STK3, ELK3, S100P, FJX1, GSTA4, IFI44,
SUSD6, COL3A1, ADGRG2, IFI27, RTP4, ALDH1A1, CYB5R1, GPR183, GIMAP6, HAT1, SFRP4, CSRP1, MBL2, PRNP, YPEL5, GALNT1, WT1, DDR2, B3GNT2, KLHL21, MAL, DES, PIP5K1B, AMDHD2, APOA1,
NACC2, C1QA, CACNB2, GBP2, ATP6V1G1, SIX1, SLC23A2, PHYH, FERMT1, HSPA2, BAG3, RFK, BBX, GLT8D1, CCL13, KYNU, PENK, NFKBIA, HTR2B, BPGM, S100A2, TCF12, GATM, ETS2, XYLT1,
SNAPC1, COMMD3, SORL1, RBMS1, PNMA1, CGRRF1, HDAC4, IL15, ROBO1, ME1, SERPINB6, RCAN1, PODXL, PAIP1, SEPTIN10, CD52, SLC26A2, C1QTNF3, ELP1, CEP350, LAMA2, C2, IQCK, DNAJC1

Decreased expression (249):
EEF1A2, DMTF1, SIRT3, CA2, LSM5, CADM1, RTN2, CA12, NPIPB3, SCGB1D2, MMP9, GAL, SCGB2A2, DEFA4, GNAS, NLRP2, HAL, CLC, PRDX2, SELENBP1, CD40, JCHAIN, ARNT2, INHBB, SERPINA1,
MBOAT7, HSD11B2, IGSF3, EIF5A, CRABP1, SCD5, ZNF721, KRT1, PCLO, MPHOSPH8, VAMP1, BICC1, IGFBP5, ADM, P4HB, NT5DC2, NANOG, KCNJ16, TMSB15A, HEATR1, ZW10, SLC7A5, OPHN1, NVL, PRG2,
RRM1, CAMP, XRCC2, OPN3, CD320, PCNA, GSTM3, MYO1B, SUPV3L1, CEACAM8, BLTP2, ARG1, NUSAP1, RNH1, CCNB1, RARRES2, C4BPA, ZNF611, SLCO4A1, CD58, LEFTY1, H2AX, KRT2, IKBKE, PRR11,
ALB, DCT, HILPDA, RUBCNL, BPI, PGGHG, ADCY1, TNNT1, CA4, FCN1, TRMT2B, ZNF160, SLC25A6, THY1, CELSR1, CXCR5, FLOT2, CTSG, SH2B2, POU5F1B, PIGB, FGFR2, SFTPC, PDAP1, MCM4,
MYBL1, MYBL2, EIF3F, DHDDS, POLE2, NCAPG2, TPST2, MTARC1, KLHL9, SLC25A46, EIF2S3, KIF20A, DNAJA3, CEACAM7, FADS3, SLC26A3, SNRNP25, POLR2L, CTSC, HAUS2, L1TD1, RBPMS, CKS2, STC2, RUFY3,
CDSN, PGD, RPS17, RNASE2, LORICRIN, GREM1, HNRNPH1, RNASE3, GUSBP3, GDF3, SH3BGRL, UXT, IMPA2, TFPI2, PLCB4, INA, CD36, GABBR1, HPRT1, PRKCSH, GPR37, MAOA, NBEAL2, POLR1B, TFCP2L1,
VPREB3, PCCA, PAFAH1B3, YWHAE, ECHDC3, DHFR, BPHL, PCBP2, NAV2, SNRPA, HMBS, FKBP4, UBE2C, NCAPD2, PMM2, HK2, CLEC5A, DEAF1, CCNA2, DEGS1, PGAM1, ACD, ATP10B, MS4A1, DKFZP586I1420,
CPA4, CRYBG3, NFE2L3, GNG11, DDX11, ACAD8, ATP6V0D1, SLC43A3, GTF2H2B, DSC1, ZNF665, SCAF4, PDIA3, GPI, MAP4K4, MS4A3, POLR2J4, TGFBI, RBM3, ALCAM, CNN2, ETFB, IL17RB, GUSB, P2RX5,
CD81, FOXM1, TMEM243, ARHGAP44, SPAG5, PSG6, ORC1, MCM5, HBD, CXCL12, PTGER3, EFNB3, PARM1, PAEP, OLFML2A, NSUN5P1, TG, NPTX2, CAV1, UGT2B17, TFAP2C, BASP1, RFNG, ZNF589, PTBP2,
OLFM1, HMGB2, FASN, P3H2, ATP8B1, TRA2A, TMEFF1, CYTL1, HNRNPL, NUP210, CLCA1, MARCKSL1, PDZK1IP1, GTF2H3, MB, CCNI, DUT, DIP2A, PCLAF, ASPM, PLA2G4A, ENO1, FBXW12, HCRT

Set: ITPKC
inositol-trisphosphate 3-kinase C. This gene encodes a member of the inositol 1,4,5-trisphosphate [Ins(1,4,5)P(3)] 3-kinase family of enzymes that catalyze the phosphorylation of inositol 1,4,5-trisphosphate to 1,3,4,5-tetrakisphosphate. The encoded protein is localized to the nucleus and cytoplasm and has both nuclear import and nuclear export activity. Single nucleotide polymorphisms in this gene are associated with Kawasaki disease.[provided by RefSeq, Sep 2009] (NCBI Entrez Gene Database, 80271)
Link: https://ncbi.nlm.nih.gov/gene/80271
